pregnenolone
Homo sapiens, DSigDB

Evidence: expression signature from Connectivity Map microarrays

Down in HL60 cells (4):
HMGCS1, INSIG1, LSS, SLC16A3

Up in MCF7 cells (6):
- ATM (ATM serine/threonine kinase)
- MAFF (MAF bZIP transcription factor F)
- GINS4 (GINS complex subunit 4)
- EGR3 (early growth response 3)
- GNL3L (G protein nucleolar 3 like)
- ZNF652 (zinc finger protein 652)

Down in PC3 cells (325):
ABCC10 ABHD5 ABI1 ACKR3 ADGRF1 AGGF1 AGL ALDH6A1 ALG13 ALMS1 ANGEL2 ANKRD12 ANOS1 API5 APTX ARID4B ARMC8 ASB9 ATP10D ATP2C1 ATP6V0A2 ATXN7L3B AVL9 BEX1 BICD2
BLVRA BMP2K BRAP BRF2 BTN2A2 C3orf52 CAMSAP1 CARD10 CCDC68 CCPG1 CD83 CDC42 CDKN1B CDKN2D CDS1 CELF1 CENPN CEP350 CEP76 COPS8 CPD CREBZF CTC-338M12.4 CTDSP2 CTH
CTSB CUL3 CXCL2 CXCL6 CYP1B1 DAB2 DBT DCAF17 DFFB DGCR2 DHDDS DHRS2 DHX29 DHX9 DIDO1 DIP2C DLC1 DNA2 DNAAF4-CCPG1 DNAJB9 DNAJC6 DNAL4 DNPH1 DOLPP1 DPYSL3
DSE DTNA E2F6 EEA1 EEF1E1 EFEMP1 EFNB3 EIF5B ELF2 ELOVL6 EML1 ENGASE EOGT EPHB2 EPS15L1 EPS8L2 ERAP1 ERCC8 ERG28 ERI2 ERLIN2 ETNK1 EXOG EXOSC7 EXPH5
FAM13B FBXO11 FECH FGF13 FGFBP1 FGFR2 FNIP1 FOXC1 FXYD3 FZD5 GABBR2 GJA9-MYCBP GMCL1 GOSR2 GPATCH2L GRSF1 HAUS5 HDAC3 HDAC4 HDAC9 HDGFL3 HIC2 HMGCR HMGXB4 HOXA1
HS2ST1 HSP90B1 ID3 IER3IP1 IL11RA IL1B IL33R INTS7 IRF6 IRS1 IRS2 ISL1 ITPR2 JAM3 KIAA0930 KIF5B KLC1 LIMK2 LIN7C LINC00273 LOC100652930 LOC81691 LSM5 LZTFL1 MAGEA3
MAGEA6 MAN1B1 MAOA MAP7 MAPK13 MARCHF3 MAT2A MBD5 MED13L MED27 MED6 MEF2A MEF2C MEX3D MFAP3 MID1 MID2 MIR22 MIR22HG MIR4680 MMACHC MORC2 MPDZ MRPS12 MRPS18A
MRTFB MSRA MSRB2 MTAP MTMR9 MTO1 MYCBP NAB1 NCBP3 NCKAP1 NEBL NEDD9 NFAT5 NFYB NIPBL NMT2 NPEPL1 NR3C2 NRAS NUCKS1 NUDT13 NUDT4 NUP98 NXPE3 OPA1
OSBPL11 OSGIN2 PALB2 PAPOLG PCLO PCYT1A PDCD4 PDCL PDE1C PDS5B PER2 PHACTR2 PICALM PIGL PIK3R1 PKNOX1 PLAC1 PLCL2 PLEKHJ1 POLR1C PPM1B PRP4K PRRC2C PRRG1 PSME3IP1
PSME4 PTBP2 PTER PTGER4 QKI RAB2A RABGGTB RANBP2 RAPGEF6 RC3H2 RGL1 RIF1 RNASEH2B RNF38 RPL28 RPL37A S100PBP SAP30 SAR1A SATB2 SAXO6 SCAMP1 SCG5 SCRN3 SCYL3
SEC23IP SF1 SIDT2 SLC25A14 SLC25A17 SLC25A40 SLC31A2 SLC35D1 SMAD2 SMARCA2 SNAPC3 SNORD45A SNORD45B SNORD45C SNX24 SP140L SPAST SPEN SPOUT1 SPR SRD5A1 SSX2IP STX16-NPEPL1 STX18 STX7
TASP1 TBCD TCF3 TFAM TFDP2 TFPI TGM2 THAP1 TMEM186 TMEM70 TMSB15A TMSB15B TNFAIP3 TNKS TPK1 TRAF6 TRMO TRMT1L TRRAP TSFM TTC17 TTC28 TWF1 UBE2B UBE2I
UBE3B URB1 URI1 UROD USP10 UTP18 UTP25 VCAN VCPKMT VDAC3 VPS37A WDHD1 YY1 ZBTB24 ZHX2 ZNF112 ZNF184 ZNF200 ZNF26 ZNF264 ZNF432 ZNF45 ZNF576 ZNF696 ZNF804A

Up in PC3 cells (456):
EVI5 LYVE1 BRDT TIMM8A TRO ADGB CSN2 CACNA1A MFAP5 POLR2A SPACA9 UNC93A CD6 PDE6C IL17B TACR1 ATP11A PLA2G5 SVEP1 CYP4F2 CEMP1 PARP8 NPVF LOC100506403 CYSLTR1
GC ABO F2RL2 CTRL NMUR1 TRDV3 SSX4 SSBP3 CAPN15 RBPMS CAMK1D IFNA1 SSTR4 EPHB1 TEX13A PBRM1 MORC1 ITGA2B TSHR CCDC40 CXCR2 LOC100996724 MDM2 ALB ZNF334
AAK1 APOBEC3F CST2 CCDC198 CC2D1A BTN3A3 NSG1 SGCD NCR1 SSX1 LARGE1 RUNX1 GUSBP9 LOC100996761 MYH3 MIR622 PARD6B TIMM17A ORM1 POU4F3 MRE11 OPRPN LIMD1 LILRB5 DCLK2
IMPG1 DNAH3 ARHGEF10 ADAM28 PPP1R3A SPAG8 KSR1 SSTR2 ERG28 LILRP2 VSNL1 GRINA FABP7 TSSK2 MYO5A PRB1 TRPM1 ZYX SPRR2B MSMB ELOA2 IL4 HLA-DPA1 KRT17 MSR1
EDNRB ERBB2 LAMA2 GOLGA2P5 SLC25A4 HOXD10 PCYT1B COL2A1 KMT2D SPON1 BFSP2 LOC101060181 BRF1 SGCA FYB1 HMGB1P17 FGFR2 CNOT3 CD40 POLH ZPR1P1 GP1BB CDKL2 ATRNL1 ITGB8
UGT1A9 DLX4 DSTYK PSD4 RGS1 HAMP ZBTB16 MELTF BLK MYH6 KRT14 PLCB1 EPB41 MUC5B PAPOLB TRBV16 ABCC8 IL1RN ZSCAN12 C5AR1 SYDE1 ZNF81 ABCC6 SLC19A3 PADI4
YWHAE ORM2 WASL SIGLEC8 KIR2DS3 TRAF3IP3 ACTA2 LSS ACOXL SMR3B EPHA3 CALY DMP1 GNRH1 ARMCX1 PDE4DIP SERPINA1 EDN3 SSX4B LRRC23 CASP5 MTMR3 FOLH1B DLGAP1 GAD2
ARHGDIA GRAP2 HDLBP IGHM XCL1 GUSBP3 TSPY1 AIM2 RIC3 LY9 IGHV5-78 LY6G6D AQP4 PRB4 RXRG RDH8 GABRA3 RLN2 AZGP1P1 SPANXB1 ZNF407 PLXDC1 LOC57399 PTPRB IRAG2
RGS11 MAP3K1 AZGP1 SLC7A8 UTP14A EPB41L4A PTPRC ALDH6A1 KYNU KCNJ13 IL5 TJP3 TNP1 KRT18P50 ITGAL SMA4 TLN1 ALDOB DNAI1 CD79B ADCY8 LILRB4 TCIM SCN2A GDF10
EFCC1 MMP16 ALPP IGLV1-44 NTN1 HCG9 GNAL FAM149A LZTS1 OMD PRKAR1AP1 KCND3 TSPY10 RASGRP1 SCN3B HNF4A DNAJB12 TSPY3 IL3 UGT1A8 PCDH7 F7 B3GALT2 ADAM22 GPX7
RASA3 CPN2 MYL7 F13A1 FLCN LECT2 NRAP ONECUT1 NME8 SAMD9 EBF2 RORA MYH4 APBB1IP IKZF1 MBNL1 PTGER3 FCER2 TSPY8 LPAL2 CHI3L1 SLC11A1 PVR MAP1A SUPT20H
TSKS TEKT2 NACA2 PCDHB17P APOD HNMT CCL5 SNTB2 ZC3H15 UGT2B17 PLA2G2F TF SP100 CSHL1 HOXB8 BTF3P11 HTR7 COL4A3 FOLH1 MS4A4A ASAH1 CACNB4 PTGDR OTOF ADRB1
NR5A2 ANK2 TFAP2A ZNF155 ELAC1 EEF1DP5 IGFBP7 COL14A1 VPS45 PTEN SCGB2A1 ZNF550 EMX1 FGF8 LRTM1 NPY POU6F2 TRPC7 CYAT1 PMP2 RAB27B GASK1B PHF2 RAB5C GLRA2
APOH FEZF2 PRDM2 TRIM3 FBXO24 GPR45 RNF128 CCL2 DNAJC6 BPY2 ATP1B4 CSF1 CASP1 LAMB4 COMP JUND GRM8 LIN7A LILRB1 RS1 S100A8 CDH6 SMOX RARB RGS9
BBLN LCE2B TSR3 RAB3GAP2 ALDOAP2 SLC9A3 CYP2U1 CCKAR PRM2 CSH2 SAGE1 CYP4F3 GGA2 BMP8A STMN2 FARS2 GUSBP15 HTR4 TEF SLC6A1 KIF1A POU3F3 VENTXP1 ATXN3L KCNN3
TPM2 IBSP SMR3A SEZ6L CAPN3 TACR3 EEF1A2 CALR PDE3B FLT3LG TNS1 HOXD13 LOC202181 GABRA5 MAB21L2 SEPT5-GP1BB SH3BP2 ERCC4 MYT1L ZNF44 FGA PLN DKKL1 BCL2L1 MERTK
SERINC2 CYP2C18 ABAT IGHG1 PDPN LOC100507630 STMN3 EPO NHERF2 TNNT3 MAGI2 LEP PBOV1 JUP SEPTIN5 GRM4 PRKCQ KRT8P17 IL2 IGLC1 SEMA6A ST8SIA4 ICA1 VNN1 FLJ21369
LCK SLC4A7 AGXT FRMPD1 NEUROG2 ZNF440 LOC653513 CAVIN3 SNED1 APPBP2 DAPK2 GPC1 KCNQ1OT1 RASAL2 NECTIN1 TSPY4 AURKAP1 MEPE TMF1 DACH1 HPR MUC5AC OLIG2 KCNJ9 IGKC
KRTAP1-3 SOX5P1 GRID2 CLCA4 DSPP CXCL14
